Organism: Homo sapiens
Source: Enrichr library LINCS L1000 Chem Pert
Set type: genes differentially expressed after treatment with a drug or compound
Resource: https://clue.io/

Up-regulated or higher (26):
AAK1, AKR1C2, ALDH6A1, APPBP2, BCKDK, C1orf56, C5, CAPN9, CCDC144A, CGA, CNTN1, DDR2, DNMT3L, DR1, FRS3, GABRA4, GYS1, KIF5C, MAPKAPK5-AS1, MNAT1, REX1BD, SMC1A, UGGT1, ZNF10, ZNF821,
ZNF862

Down-regulated or lower (18):
CA4, CIB2, COX7C, CST6, DTNA, FPGS, GPR137, GPR22, HEMK1, ICAM1, IL13RA1, IL16, IMPG1, IREB2, SLC4A5, TOMM70, ULK2, XPO7

Set: CPC019 A375 6H-BRD-K05197617-10.0
